Gene set: CRCGN015_MCF10A.TP53.M_24H:F02
Species: Homo sapiens
Database: Harmonizome dataset Carcinogenome Chemical Perturbation Carcinogenicity Signatures
Description: diethylstilbestrol 33.49 um perturbation at 24 h in MCF10A.TP53.M (Carcinogenome)
Set type: small molecule perturbation
Association: gene-small molecule perturbation associations by differential expression of gene following small molecule perturbation
Measurement: gene expression by L1000 assay

Increased expression (21):
RRS1 ABCC5 ABCF1 MAMLD1 LOC122526780 UBE2L6 HBA1 CCDC92 RAC2 SNX11 PLSCR1 MAGEF1 HYOU1 GTF2E2 ACAA1 GPER1 EPN2 EMC2 CDK5RAP3 HLA-DRB4 SLC26A6

Decreased expression (36):
- KRT14 (keratin 14)
- UFM1 (ubiquitin fold modifier 1)
- CCNB1 (cyclin B1)
- HAT1 (histone acetyltransferase 1)
- SYNE2 (spectrin repeat containing nuclear envelope protein 2)
- NVL (nuclear VCP like)
- IARS2 (isoleucyl-tRNA synthetase 2, mitochondrial)
- HMGCR (3-hydroxy-3-methylglutaryl-CoA reductase)
- DNAJA3 (DnaJ heat shock protein family (Hsp40) member A3)
- CAPN2 (calpain 2)
- AKR7A2 (aldo-keto reductase family 7 member A2)
- MSMO1 (methylsterol monooxygenase 1)
- ATP5PB (ATP synthase peripheral stalk-membrane subunit b)
- CD81 (CD81 molecule)
- ADRB2 (adrenoceptor beta 2)
- SLC7A5 (solute carrier family 7 member 5)
- TES (testin LIM domain protein)
- NEK7 (NIMA related kinase 7)
- WASHC4 (WASH complex subunit 4)
- SLC35A5 (solute carrier family 35 member A5)
- DSG1 (desmoglein 1)
- LORICRIN (loricrin cornified envelope precursor protein)
- DUSP14 (dual specificity phosphatase 14)
- CDK4 (cyclin dependent kinase 4)
- CTNND1 (catenin delta 1)
- AKAP11 (A-kinase anchoring protein 11)
- LOC112694756 (uncharaterized LOC112694756)
- HERC6 (HECT and RLD domain containing E3 ubiquitin protein ligase family member 6)
- PAM16 (presequence translocase associated motor 16)
- ATG3 (autophagy related 3)
- RALGDS (ral guanine nucleotide dissociation stimulator)
- FBXO28 (F-box protein 28)
- NR1H2 (nuclear receptor subfamily 1 group H member 2)
- KRT1 (keratin 1)
- EPPK1 (epiplakin 1)
- CARHSP1 (calcium regulated heat stable protein 1)
